# heptaminol

Organism: Homo sapiens
Source: Harmonizome dataset LINCS L1000 CMAP Chemical Perturbation Consensus Signatures
Set type: small molecule perturbation
Association: gene-small molecule associations by differential expression of gene following small molecule perturbation
Measurement: gene expression by L1000 assay

Increased expression (4):
SLC5A6, NFATC3, NCK1, RPS5

Decreased expression (12):
CDC42 MYOZ3 UBQLN2 COLEC10 KRT84 NFKBIB ZMYM2 SIRT3 CKMT2 TAF15 CA3 SPP2
